Organism: Rattus norvegicus
Source: Enrichr library DrugMatrix
Set type: genes differentially expressed in rat or human cells and tissues after a compound
Resource: https://ntp.niehs.nih.gov/drugmatrix/

Up-regulated or higher (315):
Abcc1, Abra, Acaa2, Acadvl, Actn2, Adamts1, Adh1c, Adipor2, Adora3, Adprs, Afg3l2, Auh, Aifm1, Ak3, Akr1c14, Akr1d1, Akr7a3, Alb, Aldh3a2, Aldh6a1, Ankmy2, Anp32e, Aoc3, Apcs, Apoa1,
Apoa2, Apoc1, Apoe, Apoo, Aqp7, Arhgef12, Armc10, Atf3, Atp2b1, Atp5f1c, Atp5mc1, Atp5mc3, Atp6v0b, Azgp1, Bag3, Banf1, Bfar, Bhlhe41, Bmpr2, Brd2, Btg2, Bud31, Bzw1, C17h6orf62-ps1, Cavin3,
Ccdc47, Ccnt2, Cd36, Cdc42, Cdv3l1, Ciao2b, Ciapin1, Cipc, Cisd1, Clcn1, Clic2, Clp1, Clpx, Clu, Cnppd1, Cox18, Cox8b, Cp, Cpb2, Cpd, Cpeb4, Cpne3, Cpt1a, Cpt1b, Creg1,
Cryab, Csde1, Csrp3, Ctsl, Cul3, Cyb5a, Cyp2c11, Cyp2c22, Cyp2c6, Cyp2e1, Cyp3a18, Cyp3a23-3a1, Cyp4b1, Ddc, Ddx6, Decr1, Dgat2, Dusp2, Dusp7, Echs1, Eef1b2, Eif4ebp1, Enpp2, Ephx1, Etf1,
Etfb, Fabp1, Fam162a, Fcgrt, Fetub, Fh, Foxa3, Ftcd, Fth1, Furin, Fyttd1, Gadd45a, Galnt2, Gamt, Gatad2b, Gbe1, Gc, Gclc, Gda, Gdi2, Glod5, Glul, Golga4, Gpcpd1, Gpihbp1,
Grhpr, Gsta2, Gstm1, Gsta3, Gstt3, Gtf2h5, Hadhb, Herpud1, Hmga2, Hmgn1, Hmox1, Hp, Hrg, HSD3B, Hspb6, Hspb8, Id1, Id3, Idh3g, Igfbp2, Immt, Inhbe, Isg20l1, Itih3, Itih4, Ivd,
Ivns1abp, Jam2, Kansl2, Kcnk3, Klf9, Kmt5c, Lamtor2, Ldb3, Ldhb, Lmcd1, Lmod2, LOC690109, Ltbp4, Macrod1, Maf1, Marchf6, Mcee, Me1, Med1, Mgat3, Mgst1, Mrps12, Mrps23, Mrps28, Mxd4,
Mypn, Ndufa3, Ndufb11, Ndufs2, Nedd4, Nexn, Nlgn2, Nol3, Nploc4, Npm1, Nqo1, Nrbp2, Osgin1, Oxr1, Pacc1, Pacsin3, Pah, Park7, Pbld1, Pcbp1, Pccb, Pcmtd2, Pdcd6, Pdk4, Pdlim3,
Pdlim5, Pecr, Penk, Per1, Pgrmc1, Phlda1, Plpp7, Pnpla2, Polr2i, Pon1, Popdc2, Ppfibp1, Ppm1a, Ppp4r3a, Prdx1, Prodh1, Psma1, Psmd11, Psmd2, Psmd4, Psmd6, Psme4, Ptgds, Ptgr1, Ptp4a3,
Ptpn11, Pts, Pxmp2, Qki, Rai14, Ramp2, Rapgef5, Rarres2, Rere, Retreg1, Rhot1, Rnase4, Rnf10, Rpp14, Rrad, Rraga, RT1-Da, Samm50, Schip1, Scn4a, Sdhb, Sdhd, Selenop, Serpina10, Serpina3c,
Serpina3m, Serpina3n, Sert1, Sertad1, Sesn1, Sf3b2, Slc10a1, Slc25a4, Slc40a1, Slc4a1ap, Sln, Smim14, Snw1, Sod1, Sostdc1, Sox18, Spp2, Srgn, Stat3, Stmp1, Stradb, Suclg1, Sult1a1, Sult1e1, Dst,
Tacr1, Tcf4, Tcp11l2, Timp4, Tmem134, Tmem147, Tmem205, Tmem38a, Tmt1a, Tnfrsf12a, Tnrc6a, Tns1, Tprg1l, Tpt1, Trappc2, Trim63, Tsc22d4, Tst, Ttn, Txlnb, Txn1, Txnip, Ubl3, Ugdh, UGT1A6,
Ugt2b15, Uqcrc2, Use1, Usp2, Vps51, Vtn, Wbp2, Xirp1, Ybx1, Ybx3, Ypel3, Zdhhc4, Zfp36l2, Zfx

Down-regulated or lower (285):
Abhd8, Abi1, Acadl, Acadm, Acads, Ackr3, Acot13, Acta1, Acta2, Adam15, Akt2, Alas1, Alas2, Alkbh3, Amfr, Ankrd10, Ap2m1, Arhgap21, Arl2bp, Arl6ip5, Asic3, Atp1b1, Atp5mf, Atp5po, Babam2,
Bmal1, Bola3, Btbd1, Bzw2, Calm2, Camk1, Casq1, Casq2, Cav1, Cavin1, Cavin2, Ccn2, Ccng1, Cd74, Cfl1, Chchd3, Chordc1, Churc1, Cidea, Cisd3, Ckm, Clns1a, Cltc, Cog2, Col4a1,
Col5a3, Col6a3, Copb2, Coq3, Coq7, Cox7b, Cpt2, Crat, Cs, Csrp1, Ctbp1, Cxcl12, Cycs, Dcn, Dctn5, Depp1, Dhrs1, Dhrs11, Dlat, Dlc1, Dnaaf9, Dnajc15, Doc2g, Dstn, Dusp3,
Dynll1, Dyrk2, Efnb3, Egln1, Egln3, Ehd2, Ehd4, Eln, Emc10, Enpep, Ezr, Fads3, Fam111a, Fblim1, Fhl2, Flna, G0s2, Gask1b, Ghdc, Gja1, Gnb1, Gstp1, Hacd1, Hk1, Hmgn3,
Hnrnpk, Hnrnpm, Hopx, Hprt1, Hsf1, Hspa5, Hspa8, Hspe1, Htra3, Ibsp, Igfbp5, Inha, Inpp5a, Itga7, Katnbl1, Kdelr2, Klc1, Lamp1, Ldha, Ldhal1, Lhfpl6, LOC685548, Loxl1, Lrpprc, Lrrc4b,
Lum, Manf, Mavs, Mdh1, Mfn2, Micos10, Miga2, Mlip, Mmp15, Mpc1, Mrfap1, Mrpl17, Mrps16, Mrps5, Msh2, Mtmr6, Myadm, Mybpc3, Myh11, Myh9, Myl3, Nap1l4, Ndufa10l1, Ndufb10, Ndufb5,
Ndufb8, Ndufs7, Ndufv2, Nek7, Nme2, Nnt, Npepl1, Nr0b2, Nrep, Nudt4, Obscn, Ola1, Pabir1, Pacsin2, Pcolce, Pde4dip, Pdia3, Pdrg1, Pfkm, Pgam1, Pgap6, Pgk1, Phb2, Pitpnb, Pkdcc,
Pklr, Pla2g5, Plat, Plcg1, Pls3, Pmp22, Pnrc2, Pole4, Polr2f, Postn, Ppif, Ppp1r14c, Prph, Psme1, Tep1, Ptgis, Rab3a, Rack1, Ran, Rangrf, Rbbp7, Rbis, Rcan2, RGD1561181, Rhoa,
Rhoc, Rnpep, Rpl10, Rpl10a, Rpl12, Rpl23, Rpl29, Rpl32, Rpl39, Rpl6, Rps15, Rps19, Rps3a, Rps6, Rpsa, S100a16, S100a4, Scp2, Sdcbp, Sec31a, Selenof, Selenow, Serpinh1, Serpini2, Sgcb,
Sh2b1, Sh3bgr, Shank3, Shmt2, Slain2, Slc12a7, Slc25a3, Slc35f5, Slc38a2, Slc4a3, Smad5, Smpd1, Snrnp27, Snx3, Son, Sorbs2, Sparc, Sparcl1, Strn4, Sugp2, Sulf2, Swi5, Tagln, Tagln2, Tfrc,
Tgm2, Timm23, Tjp1, Tle5, Tln1, Tln2, Tmed9, Tmem50b, Tmpo, Tnni3, Tnni3k, Tnnt2, Tpm1, Tpm2, Tppp3, Trak1, Trappc2l, Tuba1b, Tubb4b, Tubb5, Ucp2, Unc5a, Uqcrh, Urod, Usp28,
Vegfb, Vim, Wsb2, Xpo7, Yaf2, Ywhah, Zeb1, Zfand6, Zfp142, Zfp219

Gene set: Oxcarbazepine-1600 mg/kg in CMC-Rat-Heart-1d
